LJP005 MCF7 24H-buparlisib-1.11
Homo sapiens, Enrichr library LINCS L1000 Chem Pert

Set type: genes differentially expressed after treatment with a drug or compound
Resource: https://clue.io/

Up-regulated or higher (83):
ALDH1A3, AMIGO2, APOD, AREG, BIK, BTG1, C14orf132, CALCOCO1, CCNG2, CD44, CEMIP, CLEC2B, COL15A1, EIF3F, EIF3H, EIF4B, ERBB3, FABP4, FOS, FOXO4, FXR1, FXYD3, GOLGA8A, GOLGA8B, GPNMB,
GRB7, GSDMB, GSTZ1, H2AC25, HBP1, HMOX1, HOXC6, HSD17B11, IGBP1, IGFBP2, IGL, IRS2, ITGB4, KDM3A, LOC728855, MAOA, MARCKSL1, MGLL, MT1E, MT1F, MT1G, MT1H, MT1HL1, MT1X, MTUS1,
MVP, MXI1, NDRG1, NOP53, NSA2, NUPR1, PCMTD2, PIK3IP1, PLIN2, PNRC1, POSTN, PRAME, RALGDS, RAMP1, RGS5, RPS27L, SAT1, SEMA5A, SERPINA3, SGK1, SLC2A10, SNHG32, SPRY4, SRPX, ST6GALNAC2,
TFPI, TGFBI, TGIF1, TNFRSF21, TNFSF10, TXNIP, WDTC1, ZNF91

Down-regulated or lower (49):
- ACOT7 (acyl-CoA thioesterase 7)
- ATP6V1B2 (ATPase H+ transporting V1 subunit B2)
- B3GNT1
- BTG3 (BTG anti-proliferation factor 3)
- CCNE2 (cyclin E2)
- CD58 (CD58 molecule)
- CDC25A (cell division cycle 25A)
- CDC6 (cell division cycle 6)
- CHORDC1 (cysteine and histidine rich domain containing 1)
- CTPS1 (CTP synthase 1)
- CXCL13 (C-X-C motif chemokine ligand 13)
- CYCS (cytochrome c, somatic)
- DDX3Y (DEAD-box helicase 3 Y-linked)
- DEGS1 (delta 4-desaturase, sphingolipid 1)
- DHCR24 (24-dehydrocholesterol reductase)
- EBP (EBP cholestenol delta-isomerase)
- ENC1 (ectodermal-neural cortex 1)
- ENO1 (enolase 1)
- FADS1 (fatty acid desaturase 1)
- FEN1 (flap structure-specific endonuclease 1)
- GBP1 (guanylate binding protein 1)
- GINS2 (GINS complex subunit 2)
- GLIPR1 (GLI pathogenesis related 1)
- HAT1 (histone acetyltransferase 1)
- HLA-DQA1 (major histocompatibility complex, class II, DQ alpha 1)
- IDH3A (isocitrate dehydrogenase (NAD(+)) 3 catalytic subunit alpha)
- IMPA2 (inositol monophosphatase 2)
- JMJD6 (jumonji domain containing 6, arginine demethylase and lysine hydroxylase)
- ME2 (malic enzyme 2)
- MELK (maternal embryonic leucine zipper kinase)
- NAV3 (neuron navigator 3)
- NME1 (NME/NM23 nucleoside diphosphate kinase 1)
- NXN (nucleoredoxin)
- PGC (progastricsin)
- PGD (phosphogluconate dehydrogenase)
- PNP (purine nucleoside phosphorylase)
- PPIF (peptidylprolyl isomerase F)
- PSMD14 (proteasome 26S subunit, non-ATPase 14)
- RAB5IF (RAB5 interacting factor)
- RANBP1 (RAN binding protein 1)
- RFC2 (replication factor C subunit 2)
- RRM2 (ribonucleotide reductase regulatory subunit M2)
- RTN1 (reticulon 1)
- S100A8 (S100 calcium binding protein A8)
- SRM (spermidine synthase)
- TLR4 (toll like receptor 4)
- TUBA4A (tubulin alpha 4a)
- UCHL1 (ubiquitin C-terminal hydrolase L1)
- VDAC1 (voltage dependent anion channel 1)
